GSE172020 0 V 2 TESTOSTERONE MOUSE
Mus musculus, Enrichr library RummaGEO DrugPerturbations 2025

Study: GSE172020
Set type: genes differentially expressed after treatment with a drug or compound
Resource: https://rummageo.com/

Up-regulated or higher (1236):
A4galt, Aadac, Abcb1b, Abcb9, Abcc3, Abcc4, Abhd6, Ablim2, Ablim3, Acaa1a, Acaa2, Acacb, Acot7, Acsf2, Acsl1, Acsl5, Acss1, Acta2, Acvrl1, Adamts13, Adamts16, Adamtsl2, Adamtsl5, Adck2, Adcy4,
Adcy5, Adcy6, Adgra2, Adm2, Adprh, Adra1b, Adra2c, Adss1, Aebp1, Afm, Ager, Agpat4, Aida, Aif1, Aif1l, Ak1, Ak5, Akap7, Alb, Aldoc, Alkbh6, Alox12, Alox5ap, Alpl, Ambp,
Anapc11, Anapc2, Angptl2, Angptl3, Angptl8, Ank, Ankrd24, Ano8, Anp32a, Anxa1, Anxa2, Anxa4, Anxa6, Aopep, Ap1m2, Apbb1, Apela, Hap1, Apln, Aplp1, Aplp2, Apmap, Apoa2, APOBEC3H, Apoe,
Arap3, Arfrp1, Arhgap25, Arhgap28, Arhgap33, Arhgef17, Arhgef25, Arl2bp, Arl4c, Arl6ip5, Armcx2, Armcx3, Arpc1b, Arrdc4, Arsa, Art4, Arvcf, Asb16, Asb2, Asrgl1, Atoh8, Atp13a4, Atp1b2, Atp2a3, Atp4a,
Atp6v0d2, Atp6v0e2, Atp6v1b1, Atp6v1g3, B2m, B3galnt1, B3gnt7, B4galnt1, Baat, Bak1, Bambi, Batf3, Bbc3, Bbox1, Bcam, Bcat2, Begain, Bex3, Bex4, Bgn, Bhlhe40, Bhmt, Blnk, Bmf, Bmp1,
Brinp1, Bsnd, Bst2, Btg1, C1qa, C1qb, C1qtnf1, C1qtnf5, C1qtnf6, C1qtnf7, Ca11, Ca14, Cabcoco1, Cables1, Cacna1g, Cacnb3, Cadm4, Cadps2, Calb1, Calca, Calm2, Calr3, Camk1, Camk1g, Capg,
Capn5, Card11, Card14, Carhsp1, Casz1, Cavin1, Cavin2, Cavin3, Cbr1, Cbx6, Cbx7, Ccdc28b, Ccdc68, Ccdc85b, Cchcr1, CCL21, Ccl27a, Ccm2l, Ccnd3, Cd14, Cd34, Cd52, Cd74, Cd81, Cd9,
Cdc25b, Cdc42ep1, Cdc42ep4, Cdc42ep5, Cdca3, Cdh3, Cdh6, Cdin1, Cdk1, Cdkl1, Cdkn1c, Cebpa, Cela1, Cep70, Cerk, Cers4, Cfap69, Cfi, Chkb, Chst1, Chst15, Chst8, Cish, CKMT1B, Clcf1,
Cldn16, Cldn4, Cldn5, Cldn7, Clic3, Clic6, Clip2, Cln3, Clu, Cmtm7, Cnksr1, Cnn1, Cnn2, Cnn3, Cnnm1, Cntfr, Col15a1, Col18a1, Col5a2, Colq, Copz2, Coq8a, Coro1a, Coro2b, Cotl1,
Cox5b, Cox6b2, Cox6c, Cox7a1, Cox7a2l, Cox7b, Cplx2, Cplx3, Cpne2, Cpne4, Cpne8, Cpxm1, Crb2, Creg1, Crip1, Crip2, Crtc3, Csnk1e, Csrp1, Cstpp1, Ctbp2, Ctf1, Ctsb, Ctsc, Ctsf,
Ctso, Ctss, Ctxnd1, Cuedc1, Cux2, Cwh43, Cx3cl1, Cxcl16, Cxcr4, Cxxc5, Cyb5rl, Cpn1, Cyp2s1, Cyp4v3, Cyth4, Dab2ip, Dact2, Dapk2, Daw1, Dbn1, Dbndd2, Dcaf4, Ddah2, Ddc, Ddit4l,
Ddn, Ddr1, Decr2, Def6, Dennd2b, Des, Dhrs3, Dhrs7, Diaph1, Dio1, Dipk1b, Dkk3, Dlg4, Dlgap4, Dmpk, Dnajc9, Dnase1l1, Dock6, Dpys, Drc10, Dsg2, Dusp6, Dusp9, Dysf, Eci1,
Eef1akmt2, Efemp2, Efhd1, Efnb1, Ehd3, Ehd4, Eif3f, Elovl2, Elovl6, Emcn, Emilin1, Emp2, Emp3, Endod1, Eng, Enpp5, Entrep3, Epb41l1, Nbl1, Epb41l3, Epb41l4a, Epcam, Ephb1, Ephb3, Ephb4, Ephb6,
Ephx1, Erbb2, Ercc5, Ermp1, Espl1, Esyt1, Etnk1, Etv4, Eva1c, Evl, Exoc3l2, Fabp1, Fabp7, Fads1, Fads6, Fam110a, Fam117a, Fam171a2, Fam174b, Fam20a, Fam219b, Fam234b, Fam25a, Fam3c, Fam53b,
Fam78a, Fam81a, Fancb, Fbln1, Fbln7, Fbxl16, Fbxo16, Fbxo44, Fcer1g, Fcmr, Fdft1, Fdxr, Fermt3, Fgb, Fgf9, Fgg, Fkbp10, Fkbp9, Flt3l, Flvcr1, Flywch2, Fmc1, Fmo1, Fn3k, Fndc10,
Foxc2, Foxi1, Foxq1, Fxyd4, Fxyd5, Fzd2, Gabarapl1, Galm, Galr2, Gamt, Gas1, Gas6, Gata2, Gata3, Gatm, Gc, Gcat, Gcgr, Gdpd5, Gfi1, Ggh, Ggt5, Ggt6, Gimap8, Gja5,
Gjb6, Glipr2, Gmfg, Gnb5, Gng11, Golm1, Gpat3, Gpc1, Gpc3, Gper1, Gpr146, Gpr160, Gpr161, Gpr39, Gpsm1, Gpsm3, Gpx7, Gpx8, Grb14, Grik5, Grip2, Gsdmd, Gsn, Gstk1, Gsto1,
Gstt1, Gtf3c5, Gypc, Gys1, Habp2, Hacl1, Hadha, Hadhb, Haghl, Hao2, Hck, Hcn4, Hcst, Hdac11, Hdac7, Hemk1, Hepacam2, Hes1, Hexa, Heyl, Hfe, Hgfac, Hhatl, Hip1r, HLA-DMA,
HLA-DQA1, Hmgcll1, Hmgcs2, Homer3, Hoxa5, Hoxb4, Hoxb5, Hoxb6, Hoxb8, Hoxb9, Hoxc8, Hoxc9, Hoxd8, Hpgd, Hps4, Hsbp1l1, Hsd11b2, Hsd17b14, Hsd3b7, Hspb7, Hspb8, Htr3a, Dap, Id4, Idh1,
Ier2, Iffo1, IFI27L2, Ifnar2, Ift27, Igf2bp1, Igfals, Igfbp7, Ighmbp2, Igsf9, Ihh, Ikzf4, Il10rb, Il16, Il17re, Il18bp, Il1b, Impa2, Impdh1, Inka1, Inpp5a, Insc, Ipcef1, Iqcb1, Iqce,
Irf1, Irf7, Irf8, Irf9, Isg20, Islr, Isyna1, Itga3, Itgb5, Itgb7, Itm2b, Itm2c, Itpr2, Jpt1, Kank2, Kank3, Kazn, Kcnab2, Kcnc2, Elk3, Kcnip2, Kcnj1, Kcnj10, Kcnj12, Kcnk1,
Kcnk2, Kcnq1, Kcp, Kctd1, Khsrp, KIAA1755, Kif20a, Kif3c, Kifap3, Kit, Klhdc7a, Klhdc8b, Klhdc9, Klhl3, Klk8, Klkb1, Krt80, Kynu, L3hypdh, Lamc1, Lamc3, Lamtor2, Laptm4a, Laptm5, Large1,
Lbh, Lgals1, Lgals3, Lgals3bp, Lgals9, Limch1, Limk2, Lims2, Lix1, Lmcd1, LOC728743, Loxl1, Loxl3, Lpar2, Lpcat1, Lratd1, Lrfn3, Lrp3, Lrrc32, Lrrc49, Lrrc52, Lrrc75a, Lsm6, Lsp1, Ltbp3,
Ltbp4, Lxn, Ly6g6d, Lynx1, Lypd6b, Lyplal1, Lyrm9, Lzts2, Mab21l4, Mafb, Maged2, Mageh1, Mal2, Mamdc2, Maml3, Man2b2, Mansc1, Maoa, Maob, Map2k1, Map3k12, Map3k20, Mapk3, Mapkapk3, Marcksl1,
Marveld1, Matn4, Mbl2, Mboat1, Mcam, Mcl1, Mcm3, Mdfi, Mdfic, Mdk, Me2, Me3, Meis2, Meox1, Metrn, Mfge8, Mfng, Mfsd12, Mgat4a, Mgll, Mgp, Mgst1, Mgst3, Mical1, Midn,
Mif, Mims2, Miox, Mitd1, Mks1, Mmd, Mmp11, Mmp14, MMP23B, Mmrn2, Morn4, Mpp2, Mpzl1, Mpzl2, Mrc2, Mrpl23, Mrtfa, Ms4a7, Mterf4, Mthfsd, Muc1, Mustn1, Mvp, Mxra7, Mxra8,
Myadm, Mycbpap, Myl9, Myo1d, Myo1g, Myom2, Mypop, Naaa, Naaladl1, Nap1l5, Nat14, Nbdy, Nbeal2, Ncald, Ncam1, Ndufaf5, Nectin1, Nectin2, Nes, Neurl1b, Nfe2l1, Nfkb2, Nfkbie, Nherf2, Niban2,
Nicn1, Ninl, Nipal2, Nkain1, Nkd1, Nod1, Nol3, Nop53, Nos3, Notch4, Nox4, Nphs1, Nphs2, Npl, Npm1, Cnp, Npr1, Nr1i2, Nr4a1, Nrep, Nrip2, Nrp1, Nsmf, Nt5c3b, Nudt18,
Nudt4, Nudt7, Nup133, Nupr1, Nxph3, Oat, Ogdhl, Olfm1, Olfml1, Id3, Ormdl3, Osbpl5, Osbpl7, Ovol2, P2rx1, P3h2, P3h4, P4htm, Pacs1, Padi2, Pafah1b3, Paip2b, Pak1ip1, Pamr1, Papss2,
Paqr5, Parp12, Parp2, Parva, Pbx4, Pbxip1, Pcdh12, Pcolce, Pcolce2, Pcp4l1, Pde2a, Pde4a, Pdgfa, Pdgfb, Pdgfrb, Pdk1, Pdlim3, Pdpn, Pdxk, Pdzk1ip1, Pea15a, Pecam1, Peli3, Pfkm, Pgam2,
Pgap2, Pgbd1, Pgcka1, Pgrmc1, Phactr1, Pheta1, Phgdh, Phlda1, Phldb1, Phyhip, Pi16, Pigp, Pik3ip1, Pilra, Pitrm1, Pkdcc, Pklr, Pkm, Pla2g12a, Pla2g15, Pla2g7, Plaat3, Plac8, Plbd1, Plcg2,
Plekhd1, Plekhg6, Plekhh3, Plekhj1, Plekho1, Plet1, Plin3, Plp2, Plpp1, Plpp5, Plppr2, Plxnb1, Pmaip1, Pmvk, Pnma8b, Pnpla7, Podxl, Poglut3, Polm, Porcn, Pou6f1, Ppp1r14a, Ppp1r1a, Ppp1r26, Praf2,
Prap1, Prdx4, Prickle1, Prkab1, Prkag2, Prkar1b, Prkd2, Prkra, Prlr, Prodh2, Prom1, Prom2, Prps2, Prr5, Prr5l, Prxl2b, Psma1, Psmb10, Psmb8, Psmb9, Psme1, Psrc1, Ptges, Ptges3l, Ptgs1,
Ptpn18, Ptpro, Ptprs, Pttg1, Pvalb, Pwwp3a, Pmp22, Pygb, Pygl, Pyurf, Rab11fip4, Rab12, Rab13, Rab33a, Rab3b, Rab3d, Radx, Rai2, Ramp2, Rap1gap, Rap1gap2, Rarg, Rarres2, Rasa3, Rasa4,
Rasl10b, Rasl11a, Rasl11b, Rassf10, Rassf5, Rbms2, Rcn1, Rcan2, Rcbtb2, Rcn2, Rcn3, Rdh11, Rdh16, Reep4, Relb, REN, Rfc3, Rfng, Rfx4, Rgmb, Rgs11, Rgs3, Rgs5, Rgs6, Rhbg,
Rhcg, Rhpn2, Rigi, Rilpl1, Rin3, Riox1, Ripk2, Ripor1, RNASET2, Rnf183, Rnf186, Rnf208, Rnf212b, Rnf43, Robo4, Rpia, Rpl14, Rpl15, Rpl21, Rpl22, Rpl23, Rpl3, Rpl31, Rpl36a, Rpl37a,
Rpl7, Rpl7a, Rplp1, Rps16, Rps17, Rps20, Rps24, Rps28, Rps3a1, Rps4x, Rps5, Rpusd1, Rrad, Rragb, Rras, Rrh, Rrm1, Rrm2, Rsad2, Rtn4, Rtn4r, Rtn4rl1, Rtp4, Rusc2, Rxrg,
S100a13, S100a16, S100a4, S100a6, S100g, S1pr4, Sack1g, Sall2, Sall3, Samhd1, Scarb1, Scarf1, Scg5, Scn1b, Scn4b, Scnn1a, Scnn1b, Scnn1g, Scube3, Sdc3, Sdc4, Sdccag8, Selenon, Selenow, Sema3b,
Sema3g, Sema4a, Sema4g, Septin1, Septin6, Septin9, Serping1, Serpinh1, Serpini1, Setd4, Sfrp1, Sfxn2, Sfxn3, Spp1, Sgpp2, Sgsm1, Sh2d4a, Sh3bgrl, Sh3bgrl3, Sh3bp1, Sh3bp4, Sh3kbp1, Shb, Shbg, Shf,
Shfl, Shisa4, Shisa7, Shmt1, Sipa1, Sirpa, Siva1, Six5, Slamf9, Slc12a3, Slc13a1, Slc13a3, Slc16a5, Slc17a2, Slc1a5, Slc22a17, Slc22a23, Slc22a8, Slc25a23, Slc25a4, Slc26a4, Slc27a1, Slc27a3, Slc29a1, Slc29a2,
Slc2a4, Slc2a6, Slc2a8, Slc31a2, Slc34a3, Slc35f1, Slc35g1, Slc39a5, Slc3a2, Slc40a1, Slc41a3, Slc44a2, Slc44a3, Slc4a2, Slc4a3, Slc4a9, Slc5a11, Slc66a2, Slc68a1, Slc6a4, Slc7a7, Slc7a8, Slc7a9, Slc8b1, Slco2b1,
SLX1A, Smim24, Sms, Smtn, Smtnl2, Sncg, Snrpg, Snx12, Snx32, Snx33, Socs1, Socs2, Xdh, Sox9, Sp100, Sparc, Sparcl1, Spc24, Spc25, Speg, Spns2, Spsb4, Sptbn2, Sptlc3, Srcin1,
Srl, Ssbp4, Sstr3, Ssu2, St14, St3gal2, St3gal5, St3gal6, St6gal1, St6galnac6, Stab2, Stap2, Stard8, Stat1, Stat2, Stc1, Stc2, Steap1, Stim1, Stk32b, Stn1, Stom, Stoml1, Ston2, Stra6,
Sulf2, Sun2, Sv2a, Syn2, Syngap1, Syngr1, Synpo, Syp, Syt13, Syt17, Syt3, Syt9, Sytl1, Sytl3, Sytl4, Tagln, Tap1, Tap2, Tapbp, Tbkbp1, Tbx2, Tbx3, Tbxas1, Tceal8, Tceal9,
Tcf19, Tcim, Tdrkh, Tenm4, Tes, Tesc, Tfap2a, Tfpi, Tgfbi, Tgfbr3, Tgm2, Thbd, Them6, Thra, Tie1, Tk2, Tkt, Tle2, Tle5, Tm4sf1, Tm6sf2, Tmcc2, Tmco4, Tmem117, Tmem132a,
Tmem150c, Tmem171, Tmem213, Tmem218, Tmem240, Tmem35a, Tmem38a, Tmem43, Tmem50a, Tmem52, Tmem52b, Tmem65, Tmem86b, Tmem98, Tmprss4, Tmprss6, Tmsb10, Tmsb4x, Tnfaip2, Tnfrsf1a, Tnfsf12, Top3b, Tor3a, Tor4a, Tpcn1,
Tpm2, Tppp, Tppp3, Traf1, Trh, Trib3, Trim45, Trim46, Trim68, Trip10, Triqk, Trmt9b, Trp53i11, Trpm4, Trpm6, Trpv6, Tspan15, Tspan7, Tspan8, Tspan9, Tspoap1, Tspyl4, Ttc22, Ttc3, Tuba1a,
Tuba1b, Tubb4a, Txndc16, Uba7, Ube2c, Ube2l6, Ucp2, Ulk3, Ulk4, Umps, Unc93b1, Ung, Uqcc2, Uqcr11, Uqcrb, Uroc1, Usp13, Usp18, Usp35, Vamp2, Vamp5, Vav3, Vegfb, Vegfd, Vgll4,
Vim, Vopp1, Vps37b, Vsir, Vstm4, Vstm5, Wdfy4, Wdr86, Wfdc2, Wif1, Wnk4, Wt1, Xcr1, Xpnpep1, Xpnpep2, Xtbd1, Ybx2, Yif1b, Zbtb47, Zbtb7c, Zdhhc1, Zfp12, Zfp319, Zfp385b, Zfp467,
Zfp503, Zfp629, Zfr2, Zkscan4, ZNF205, ZNF213, ZNF395, ZNF782, Zranb1, Zswim9

Down-regulated or lower (1498):
Acsm5, Dhfr, Vps37a, Uso1, Mplkip, Ccdc91, Rtn4ip1, Paqr7, Ankrd13c, Ttc39c, Agap1, Cers2, Xrn2, Pde6a, Aebp2, Hsd17b7, Ctnnbip1, Mpv17l, Atxn2, Pisd, Atp2a2, Pdzrn3, Etfa, Atp11a, Hoga1,
Tmem86a, Ccl28, Afap1l1, Cd47, Npm3, B4galt5, Cdr2, Ostm1, Arfgap3, Gmfb, Arl1, Lrrk2, Asb13, Strbp, Olfm4, Ctnna2, Inmt, Fbxo40, Capza1, Yaf2, Polr3e, Acads, Upb1, Btbd10, Pdhx,
Smpd2, Blmh, Osbp, Fam98a, Patj, Slc29a3, Dedd, Uhmk1, Tnfrsf11a, Ghdc, Gfm2, Aspg, Ido2, Eri2, Ksr2, Dync1li1, Serinc1, Wdr81, Usp14, Trim37, Inpp5b, Fkbp5, Txndc11, Far1, Ccdc47,
Nalf2, Afdn, Col19a1, Erlin1, Trnt1, Nab1, Grtp1, Rcor1, Ccdc192, Noct, Arfip1, Dhx9, Ttyh2, Fmo5, Raf1, Psme4, Rab29, Fuca2, Dleu7, Lrrc3, Ffar3, Arhgef5, Naa25, Psme3, Tbc1d13,
Tm4sf4, Scyl3, Macrod2, Plxdc2, Sptlc1, Crtap, Mtch2, Prkd3, Ptprq, Sh3glb1, Slc30a9, Klhl8, Idi1, Ubr4, Rab5a, Pknox1, Trak2, Rab6a, Hsd11b1, Selenot, Slc25a21, Eml5, Ncor1, Pepd, Usp20,
Etnppl, Galnt11, Plekha8, Tmem254, Bend7, Dgkd, Chmp6, Slc35e1, Adh7, Trappc10, Gpr137b, Nopchap1, Pop1, Frzb, Fbxo36, Tgfbrap1, Itpripl1, Acox2, Man1a, Tmem26, Syt14, Mapk13, Lrp12, Dcun1d2, Arsg,
Atg5, Eif4g1, Adgra3, Pcdh1, Prob1, Arf4, P4ha2, Ptpra, Tgfbr2, Anxa13, Plaa, Exoc6, Tbx10, Cblc, Ldlrad3, Mccc1, Asah2, Ahcyl1, Cndp2, Nup50, Sephs1, Cbl, Dhx29, Zfp148, Csf1r,
Slitrk6, Tgm7, Hspa5, Timm17a, Pacc1, Slc17a3, Crbn, Rxra, Epb42, Ldhd, Cyp4b1, Twf1, Psmd11, Smcp, Ccser1, Ggct, Vps50, Akirin1, Mims1, Pdia4, Tubb4b, Rpap3, Nhp2, Hmgcs1, Map2k6,
Sec61a1, Slco4c1, C1galt1c1, Acsm3, Acadm, Lrrc58, Cnot11, Vps54, Ttc7, Micu3, Nudt19, Dlat, Ift88, Gmps, Inpp5f, Gtpbp4, Etnk2, Gusb, Sucnr1, Cfap44, St8sia1, Lrrc28, Oip5, Acox1, Slc18b1,
Ammecr1, Phyh, Lbr, Tmigd1, Entpd7, Tspan13, Kif21a, Ulk2, Timm9, Vti1a, Eddm3b, Galnt2, Ptgr1, Cdk6, Gsdme, Coro2a, Zfp697, Chst7, Homer1, Cux1, Dgkq, Chdh, Nt5c3, Pi4ka, Sos1,
Armc1, Cyp7b1, Csad, Chst11, Marchf8, Hps5, Mocs2, Spsb2, Cfap20, Chordc1, Fech, Cldn10, Ptpn1, Trpv4, Brap, Mpc1, Nusap1, Degs2, Bdh1, Epb41l5, Rhoc, Agfg1, Sec23b, Tmem161b, Susd3,
Thumpd3, Map3k4, Stk31, Slc33a1, Ca9, Aass, Med14, Slc22a2, Mapkap1, Afmid, Suco, Slc39a10, Mgat2, Btaf1, Ttll7, Il6st, Abcc2, Etf1, Stard3nl, Ovol1, Depdc1b, Vill, Kpna6, Ca4, Spats2l,
Stx12, Usp16, Ankrd29, Fbxo8, Samd8, Dhx32, Sash1, Ttc13, Armc12, Rbm11, Trim7, Lig3, Ccpg1, M6pr, Abracl, Amacr, Serp1, Sgpp1, Fam217a, Gpd2, Bpnt1, Hapln1, B4galt1, Ganab, Abcg2,
Smim10l2a, Mpped2, Tmem183a, Eprs1, Pank1, Eif4g3, Usp7, Iars2, Tmem150a, Tln1, Snx7, Slc17a5, Mtor, Ankrd44, Cpap, Tulp4, Cox15, Nxpe3, Mcm6, Ywhaz, Ubr2, Ndufaf4, Fbxw11, Zfp830, Susd6,
Tspan3, Hira, Ccnb1ip1, Prok1, Slc41a2, Arsb, Orc3, Slc35d1, Ufm1, Ppp4r1, Myo15b, Strap, Vil1, Slc39a8, Osbpl3, Yeats2, Atg13, Marchf6, Lcmt2, Rrm2b, Rprd1b, Tmem167, Trpc1, Yy1, Lrrc19,
Ppp4r3a, Dr1, Frrs1, Scfd1, Il1rap, Nt5e, Ankrd65, Arpc2, Tbcd, Ppm1j, Trabd2b, Dcst1, Mcur1, Msantd3, Fam47e, Slc26a1, Psen1, Aacs, Nit1, Glis1, Mlec, Cdc50a, Por, Kat2b, Ppp2r1b,
Mindy2, Dcaf13, Cul2, Spata1, Ltn1, Ubqln1, Tcf24, Tmprss9, Kcnk5, Ube4a, Csnk1g3, Cul1, Kpna4, Ctdspl, Cul3, Klhl2, Srd5a2, Zmpste24, Als2, Castor1, Kyat1, Chpf2, Far2, Cnot9, Mfhas1,
Shroom1, Sntg2, Fam133b, Frmpd3, Tmed4, Nlrp6, Slc16a9, Chpt1, Srp72, Tomm20, Castor2, Hprt1, Slc44a4, Tnfrsf21, Ubxn4, Kctd9, Zfp518b, Arhgap42, Mb21d2, Tex2, Ncoa2, Erc2, Sfxn1, Hectd1, Arl6ip1,
Erich4, Tc2n, Braf, Mctp2, Alk, Tspan5, Cyp2e1, Igsf5, Usp39, Ralgps2, Cert1, Josd1, Reps2, Hs6st2, Entpd5, Dgkh, Ghrl, Lactb2, Irgq, Rars2, Klhl9, Nrbf2, Asb11, Anapc7, Dnajc6,
Map3k15, Kif20b, Astn1, Tm4sf20, Rabggta, Sqstm1, Eif5, Usp47, Ugcg, Akr1d1, Gns, Actl6a, Trappc11, Rer1, Tec, Baz1a, Pnp, Pex19, Enpp2, Hspd1, Rab38, Gna14, Sar1b, Dars2, Cttn,
Snx27, Zpld1, Slc35b4, Gcnt1, Habp4, Phf14, Stbd1, Bpnt2, Def8, Myef2, Trib2, Siah2, Ciao2a, Sepsecs, Cacul1, Snx1, Serpinf2, Tanc2, Tpk1, Zfc3h1, Mroh7, Eps8, Farsb, Hvcn1, Mrps5,
Acad10, Pex5l, Fam8a1, Pgap6, Adamts15, Parp11, Mturn, Gpt, Glyctk, C1galt1, Rnf145, Cbs, Arhgef39, Ndfip1, Canx, Frmd4b, B4galnt4, Depdc7, Il17rb, Adtrp, Rad51c, Mep1b, Fgfr1op2, Lrpprc, Satb2,
Tram2, Fmnl1, Zdhhc2, Rad51d, Erp44, Nlrc4, Pex7, Fyttd1, Erlin2, Ncs1, Chd9, Psmd14, Fras1, 4833439L19Rik, Slc35d2, Sidt2, Smarca2, Xpot, Pnpla8, E2f5, Prkaa2, Aifm3, Gosr2, Cideb, Wipi1,
Mocos, Slc22a6, Psmc2, Paip1, Clpx, Aldh5a1, Scp2, Med13, Clip4, Rgl1, Snx2, Pno1, Rlf, Cyb5a, Tuft1, Xylb, Fbxo25, Tmtc4, Sltm, Mtmr11, Selenop, Treh, Jak1, Bltp3b, Slc31a1,
P4hb, Asah1, Atp13a3, Tent4b, Slc30a5, Tm7sf3, Mep1a, Slc25a48, Rab23, Slc6a20b, Cldn18, Naaladl2, Osbpl9, Slc7a13, Fev, Parp10, Glg1, Tbc1d16, Usp37, Zfp641, Tmem229a, Ergic2, Mcfd2, Map3k7cl, Sec11a,
Ergic1, Psap, Cnot6, Macir, Psmc6, Hunk, Hacd2, Rnft1, Mkrn1, Nadk, Cers6, Mia3, Oxsm, Wbp1l, Hltf, Klhl5, Abhd3, Snx5, Acot12, Sh3bp5, Sft2d1, Lmtk2, Aqp11, Ubxn2b, Cystm1,
Pipox, Azgp1, Hdlbp, Ivd, Grpel2, Cacybp, Slc12a7, Ugt8a, Peds1, Elavl1, Mylk, Sdc2, Ctps1, Tmem87a, Lpl, Slc6a9, Khdrbs3, Ppp1r15b, Lasp1, Fbxo22, Invs, Osbpl10, Reps1, Dcun1d3, Ddi2,
Dennd5b, Aff1, Xpo5, Ly6e, Glt1d1, Arl4a, Gna12, Rnf169, Neurog2, Dnajc25, Ddo, Ndel1, Tlk1, Igf1r, Vps8, Ufsp2, Mcm10, Gramd1b, Zdhhc9, Ipo9, Nmt1, Cycs, Uggt1, R3hdm2, Stradb,
Hspa4, Nubp1, Wasl, Ncoa4, Ccnh, Wdfy1, Anks4b, Ipp, C1d, Gnai1, Abhd2, Eif3a, Fam120a, Wwtr1, Rab11fip3, Tacc2, Them4, Best1, Gak, Stip1, Slc12a6, Glb1, Nacc1, Aldh9a1, Ccdc122,
Mfn1, Ap3s1, Dnajb11, Cldn2, Zdhhc5, Mas1, Igf2bp1, Rab3ip, Gck, Myorg, Sorcs1, Mtdh, Stam2, Apoa4, Ppp1r16b, Ggt1, Ppfia1, Styk1, Sil1, Tmem144, Trps1, Nckap1, Derl2, Akap9, DEFB116,
Dnajb6, Trappc13, Dnaja4, Jkamp, Vcp, Metap1, Trim63, Gspt1, Intu, Tardbp, Pcgf3, Cyb561, Ftcd, Chac2, Myh7b, Spata2, Kdsr, Cadm1, Uap1, Parp3, Azin1, Dhdds, Ppm1e, Atf1, Ngly1,
Etv1, Golm2, Fez1, Memo1, Tlcd4, Nek2, Etv6, Klc4, Degs1, Phkb, Ubxn2a, Wwp1, Rad23a, Nudt12, Cpped1, Dhx30, Tdg, Ace2, Hnrnpab, Nt5dc2, Acot9, Pm20d1, Shoc2, Rap1a, Papola,
Nek7, Glb1l, Rad23b, Casp8, R3hdm1, Parp8, Pmpca, Pde5a, Reep3, Acot11, Srrm1, Slco3a1, Cdc37l1, Slc39a14, Tle3, Gpalpp1, Stxbp3, Usp10, Tcaim, Ehhadh, Ubr3, Ufd1, Lama3, Osbpl6, Acadl,
Hsf2, Sipa1l1, Ttpa, Ptgr2, Scoc, Rnf14, Ddah1, Tmem243, Atg4a, Srpk1, Pitpnb, Mia2, Fbxo7, Acox3, Senp5, Pxn, Hykk, Bcl7a, Zbtb24, Chd3, Tpd52, Dnaja1, Irs4, Itih1, Enpp3,
Me1, Mtmr4, Slc30a8, Gclm, Aspa, Stk35, Myom3, Mtmr2, Dusp22, Prex1, Mfap3l, Wdr26, Ppp1r21, Slc5a8, Cog3, Clcn4, Bsdc1, Upp2, Slmap, Perp, Zfp24, Osbpl5, Ppp2ca, Pcbp3, Cul5,
Tfec, Cdc42se1, Adrb2, Ssx2ip, Mn1, Itch, Fut8, Slc37a3, Agpat3, Prkdc, Slc25a51, Pgpep1, Cubn, Papss1, Sptlc2, Sephs2, Eaf1, Podn, Mapk1ip1l, Tns1, Ndnf, Cxadr, Arhgap10, Sgtb, Aftph,
Tstd2, Gucd1, Adgre5, Derl1, Ctr9, Mapk14, Hdc, Heca, Il5ra, Tulp3, Samd9l, Slc9d1, Ctxn3, Odc1, Zkscan1, Dcaf12, Tmx1, Slc6a4, Ccdc6, Ugp2, Galc, Sec24c, Slc13a5, Mpped1, Setd3, Angptl7,
Trappc9, Cfap20dc, Galnt14, Atl2, Ccar1, Mark3, Nphp3, Spag9, Slain2, Atpsckmt, Tsku, Acy3, Rffl, Smlr1, Malt1, Bcl6, Aoah, Pak2, Pctp, Sp5, Ttc7b, Mtmr6, Nfia, Fam163a, Myo6,
Xpnpep3, Gphn, Dnajc2, Pgm3, Pals2, Phc1, Tpmt, Mtmr12, Dnajb12, Fgfr4, Helb, Mxi1, Tyw3, C1qtnf3, Stxbp4, Lclat1, Bcl10, Cryaa, Irf6, Tmem106b, Scai, Frem2, Cdk8, Mlxipl, Tmem176a,
Nfya, Csnk2a1, Ctsh, Rab18, Acad9, Mob1b, Rexo5, Mtfr1, Col6a6, Pus10, Snx31, Cryz, Hnf1b, Atp6v1a, Ubap2, Brcc3, Reep5, Pawr, Wipi2, Sel1l, Rtp3, Hus1, Slc46a3, Gas2, Ttll4,
Lypla1, Mindy3, Ugt3a1, Proc, Gsr, Gnpat, Trip4, Copb1, Snx6, Vps13a, Zranb2, Pcca, Arhgap1, Lpin1, Wdr7, Meig1, Galnt7, Fam131c, Cpq, Cyb5r3, Ube2j1, Hexb, Mgat3, Sugp1, Pbrm1,
Vangl1, Marchf5, Cep44, Gab1, Il22ra1, Myo5b, Tfg, Rora, Slc30a2, Sema3c, Pigr, Apbb2, Xpr1, Pip4p2, Hdac2, Slc9a6, Tmem62, Ttr, Spats2, Slc35a3, Cndp1, Hsf2bp, Ube2d3, Herc3, Oca2,
Rnf180, Caprin1, Dera, Mvb12b, Fhl1, SLCO1B3, Serinc3, Mtss1, Slc1a2, Ythdf3, Sugct, Gopc, Popdc3, Bco2, Cd36, Herc4, Psmd2, Naf1, Stxbp5, Top1, Entr1, Gkap1, Rnf181, Atrnl1, Slc1a4,
Veph1, Acbd5, Tram1, pc, Usp4, Fam53c, Hbegf, Psmd1, Larp4, Eif4e, Nsd3, Dnah9, Cdcp1, Nfs1, Slc1a1, Pias2, Rpl3l, Lgals8, Esyt2, Dbf4, Pkn1, Pak1, Cutc, Apcs, Rdh10, Ntn1,
Cd55, Ebag9, ADH1C, Pdlim2, Rpf2, Slc6a15, B3galnt2, Ldha, Fbxo9, Slc10a5, Ace, Chsy1, Ift122, Slc12a2, Hibch, Rad54l2, Larp1b, Tmem87b, Tbk1, Zbtb20, Pik3cb, Usp15, Hmgxb3, Hsd17b2, Clcn3,
Anpep, Galns, Rufy3, Tmem174, Ube4b, Arpp19, Snap29, Csgalnact1, Nr1h4, Crybg1, CNTNAP5, Sec23ip, Arl5a, Ccdc158, Clic4, Acss2, Rab32, Rpp40, Anks1b, Pgam5, Bmi1, Desi2, Srpra, Pyroxd2, Ccz1,
Stt3b, Tsga10, Slc37a4, Dcaf10, Ephx2, Slc18a1, Dnajc13, Grsf1, Rps27a, Tomm70a, Sav1, Eif4g2, Pdk3, Abhd5, Mpp4, Pkp4, Riok3, Lacc1, Tmem169, Ifrd2, Ccnyl1, Psmd12, Gpc4, Col4a4, Gorasp2,
Tor1aip1, Gpm6a, Klhdc10, Agtrap, Arf1, Wdr55, Unc119b, Igf2r, Cspp1, Cflar, Dnph1, Cdkl2, Cmtm6, Irak1, Coro1c, Shtn1, Slc26a9, Nup54, Msrb1, Shoc1, Sh3d19, Ero1b, Stx16, Slc20a2, Fbxo10,
Smpdl3a, St8sia6, Sbk1, Hpn, Galnt1, Nucb2, Adhfe1, Pafah2, Macroh2a2, Coasy, Atp6v0a2, Slc17a1, Ddx52, Slc27a2, Ptgr3, Kcmf1, Akap1, Cpox, Nek4, Scap, Ndst4, Gss, Gpr155, Golt1b, Tax1bp1,
Aco2, Hemk2, Dhx15, Smim15, Sec24a, Edem3, B3galt5, Dnajc1, Rcan3, Hrg, Utp20, Srd5a1, Acat1, Ide, Lztr1, Rap1b, Itih2, Khdrbs2, Atg12, Ankib1, Coro6, Mob4, H6pd, Boll, Ctbs,
Fgf1, Mast2, Agps, Anapc16, Sypl2, Larp4b, Gatad1, KIAA0586, Snrnp200, Extl1, Nwd2, Chuk, Mtrex, Atr, Cckar, Gfm1, Umad1, Pafah1b1, Ralgps1, Vps35, St7l, Med28, Ubxn8, Prcp, Chmp1a,
Pllp, Adh5, Scrn3, Hnf4a, Smad2, Gcnt2, Akirin2, Dgkg, Rhbdd2, Rad21, Sec16a, Lztfl1, Washc5, Tmppe, Abcb7, TP53BP2, Galnt3, Tmf1, Rbsn, Stim2, Kcng1, Ybx1, Mfsd11, 2900026A02Rik, C1rl,
Gsap, Rmnd5b, Tmem178, Opa3, Zhx3, Pnpo, Dao, Mbd4, Pals1, Ssr3, Slc52a3, Aldh8a1, Vwa1, Mat2a, Nherf4, Pank3, Tmem125, Pcyt1a, Pex11g, Mvd, Glb1l2, Prkag3, Sqle, Myo5a, Tab3,
Etfdh, Dhrs1, Abhd17b, Rnf10, Srr, Mlycd, Sh3bp2, Capn7, Lpcat3, Ahcy, Atg3, Cmtm4, Naa50, Tasor, Rnf123, Slc30a1, Aco1, Naxd, Tm9sf1, Hsd17b11, Rnf11, Cct6a, Sumf1, Itfg1, Fancd2os,
Synpr, Usp8, Slc16a2, Ccny, Hrnr, Clip2, Stt3a, Nt5dc1, Zbtb44, Hook2, Map2k4, Fbxl2, Ppp3cc, Tmem38b, Pole4, Trip12, Gbf1, Wsb2, Haao, Hnrnpf, Bcat1, Pmpcb, Abce1, Pyroxd1, Kcnj15,
Clint1, Slc35b1, Pdss1, Pigk, Grhpr, C8a, Mrs2, Lap3, Secisbp2l, Selenos, Pecr, Cyp19a1, Chmp1b, Nceh1, Mtmr10, Gdi2, Tmem267, Sypl1, Arhgap15, Adgrl2, Aspdh, Larp1, Mapda, Il34, Sec14l3,
Crot, Xylt1, Dcun1d4, Cct6b, Nus1, Dnajc22, Rheb, Nploc4, Pon2, Edem1, Fbf1, Spast, Snx19, Bbs7, Hsp90aa1, Fto, Lactb, Foxred2, Plekha2, Tti1, Cers5, Exoc5, Apobec2, Clcn5, Ccser2,
Tmem237, Arl8b, Pex11a, Rims2, Recql, Cep76, Zcchc9, Shmt2, Ncbp1, Mphosph10, Mtus1, Mogat1, Apoh, Pdxdc1, Slc39a11, Scyl2, Smap1, Ankrd33b, Sh3gl2, Lmbrd2, Kdm2b, Arcn1, Washc4, Nudt8, Furin,
Znrf2, Henmt1, Topaz1, Msh3, Slc17a4, Slc25a13, Ppt2, Ireb2, Clcn7, Mast3, Impa1, Ugdh, Pum2, Ahcyl2, Cpe, Synj1, Hps3, Fcamr, Yipf5, Slc9a3, Lpgat1, Golph3, Tkfc, Stard7, Pigq,
Erich6b, Txnl1, Socs7, Atp6v1c1, Spata6, Zfp706, Ubiad1, Tmem41a, Il13ra1, Thoc7, Adipor1, Tlcd2, Ralgapb, Lama1, Ccnc, Dock5, Piga, Ttbk2, Snn, Tmem25, Vwa8
